Organism: Mus musculus
Source: Enrichr library HDSigDB Mouse 2021
Set type: gene signatures collected for Huntington's disease research
Resource: https://www.hdinhd.org/

Genes (33):
- Adora2a (adenosine A2a receptor)
- Arhgef39 (Rho guanine nucleotide exchange factor 39)
- Atp6v1c2 (ATPase, H+ transporting, lysosomal V1 subunit C2)
- Clspn (claspin)
- Cnr1 (cannabinoid receptor 1)
- Cpne9 (copine family member IX)
- Ddit4l (DNA-damage-inducible transcript 4-like)
- Dmkn (dermokine)
- Gpx6 (glutathione peroxidase 6)
- Grin3b (glutamate receptor, ionotropic, NMDA3B)
- Grm4 (glutamate receptor, metabotropic 4)
- Hrk (harakiri, BCL2 interacting protein (contains only BH3 domain))
- Ido1 (indoleamine 2,3-dioxygenase 1)
- Il17rc (interleukin 17 receptor C)
- Il2rb (interleukin 2 receptor, beta chain)
- Krt9 (keratin 9)
- Krtap20-24 (keratin associated protein 20-24)
- Nrn1l (neuritin 1-like)
- Pde10a (phosphodiesterase 10A)
- Phex (phosphate regulating endopeptidase homolog, X-linked)
- Pipox (pipecolic acid oxidase)
- Plk5 (polo like kinase 5)
- Ptpn7 (protein tyrosine phosphatase, non-receptor type 7)
- Ryr1 (ryanodine receptor 1, skeletal muscle)
- Scn4b (sodium channel, type IV, beta)
- Sec14l3 (SEC14-like lipid binding 3)
- Slc4a11 (solute carrier family 4, sodium bicarbonate transporter-like, member 11)
- Spata21 (spermatogenesis associated 21)
- Tmem114 (transmembrane protein 114)
- Tmprss6 (transmembrane serine protease 6)
- Tnnt1 (troponin T1, skeletal, slow)
- Upb1 (ureidopropionase, beta)
- Wnt8b (WNT family member 8B)

Gene set: Down-regulated Genes In HdhQ111 C57BL/6J Mice (Late Age Window) GSE88920
Study: GSE88920
